Set: naphazoline-4949
Species: Homo sapiens
Database: Harmonizome dataset CMAP Signatures of Differentially Expressed Genes for Small Molecules
Set type: small molecule perturbation
Association: gene-small molecule associations by differential expression of gene following small molecule perturbation
Measurement: gene expression by microarray

Increased expression (99):
ZNF493, PLK3, ZBTB14, TBX3, ANGPT4, CFHR4, CHML, SLC24A1, MAGEA5P, PCNX1, RND1, MIA3, PACS1, DGCR8, TENT5C, ETV5, VPS37A, ACADS, ADARB1, RIMS2, DYNC1LI2, LRP6, BIRC7, PEX16, H4C6,
AHI1, PCDH17, GRPR, NFKBIL1, TADA2A, DNAJC4, SMAD3, THAP3, PCDH7, YTHDC2, AMPD1, EMCN, KIAA0319L, PCSK6, TMEFF1, IFT27, AGRP, AGFG1, B9D1, ARVCF, ZFP36L1, ADAM22, TMOD1, RPL35A, APOLD1,
CEP112, UBQLN4, STIM1, ANAPC13, VDAC3, GAD2, HIP1, MAFF, SEMA6A, GLYR1, MST1, GAMT, PEX3, MLLT10, TLR5, PDGFA, NR4A1, PARD3, PTK2B, OLFML2A, ELOVL2, SUGP1, CLCN7, CACYBP, MCFD2,
COL6A1, SVEP1, SIDT2, TTC9, SEL1L, FAM131A, STRA6, UMPS, AJAP1, MAST3, OSGIN2, NR6A1, PLAU, VDR, PTHLH, TRIM36, CEP41, INSR, SLC7A11, BLTP3B, NUP188, NME5, FGF13, BUB1

Decreased expression (99):
- ALKBH4 (alkB homolog 4, lysine demethylase)
- ALPK1 (alpha kinase 1)
- B3GALT4 (beta-1,3-galactosyltransferase 4)
- BAHCC1 (BAH domain and coiled-coil containing 1)
- BATF (basic leucine zipper ATF-like transcription factor)
- CA5BP1 (carbonic anhydrase 5B pseudogene 1)
- CASZ1 (castor zinc finger 1)
- CD83 (CD83 molecule)
- CGA (glycoprotein hormones, alpha polypeptide)
- CHMP7 (charged multivesicular body protein 7)
- CHST10 (carbohydrate sulfotransferase 10)
- CIDEB (cell death inducing DFFA like effector b)
- CORT (cortistatin)
- CPSF7 (cleavage and polyadenylation specific factor 7)
- CYP17A1 (cytochrome P450 family 17 subfamily A member 1)
- DEAF1 (DEAF1 transcription factor)
- DGKD (diacylglycerol kinase delta)
- DNAJA4 (DnaJ heat shock protein family (Hsp40) member A4)
- DYRK4 (dual specificity tyrosine phosphorylation regulated kinase 4)
- EFHD2 (EF-hand domain family member D2)
- ELMO3 (engulfment and cell motility 3)
- ENGASE (endo-beta-N-acetylglucosaminidase)
- FHIP2B (FHF complex subunit HOOK interacting protein 2B)
- FKBP10 (FKBP prolyl isomerase 10)
- FOXRED2 (FAD dependent oxidoreductase domain containing 2)
- GABRB2 (gamma-aminobutyric acid type A receptor subunit beta2)
- GMPPA (GDP-mannose pyrophosphorylase A)
- H1-3 (H1.3 linker histone, cluster member)
- H2AC13 (H2A clustered histone 13)
- HOXC10 (homeobox C10)
- IFI27 (interferon alpha inducible protein 27)
- IFT140 (intraflagellar transport 140)
- ITPKB (inositol-trisphosphate 3-kinase B)
- ITPKC (inositol-trisphosphate 3-kinase C)
- KANSL1L (KAT8 regulatory NSL complex subunit 1 like)
- KLF3 (KLF transcription factor 3)
- KRT8P12 (keratin 8 pseudogene 12)
- LAMB3 (laminin subunit beta 3)
- LOC729164
- MAB21L4 (mab-21 like 4)
- MACF1 (microtubule actin crosslinking factor 1)
- MED15 (mediator complex subunit 15)
- MMP15 (matrix metallopeptidase 15)
- MSI1 (musashi RNA binding protein 1)
- MTHFD2L (methylenetetrahydrofolate dehydrogenase (NADP+ dependent) 2 like)
- MVP (major vault protein)
- MYF5 (myogenic factor 5)
- NPFFR1 (neuropeptide FF receptor 1)
- NRGN (neurogranin)
- NXPH4 (neurexophilin 4)
- OR12D2 (olfactory receptor family 12 subfamily D member 2)
- PADI1 (peptidyl arginine deiminase 1)
- PCDHA6 (protocadherin alpha 6)
- PDK1 (pyruvate dehydrogenase kinase 1)
- PLPPR1 (phospholipid phosphatase related 1)
- POLL (DNA polymerase lambda)
- POM121 (POM121 transmembrane nucleoporin)
- PPP1R13L (protein phosphatase 1 regulatory subunit 13 like)
- PREX2 (phosphatidylinositol-3,4,5-trisphosphate dependent Rac exchange factor 2)
- PRPH (peripherin)
- PTPRU (protein tyrosine phosphatase receptor type U)
- QPCT (glutaminyl-peptide cyclotransferase)
- RAB3IL1 (RAB3A interacting protein like 1)
- RBM38 (RNA binding motif protein 38)
- RCAN3 (regulator of calcineurin 3)
- RLN1 (relaxin 1)
- RPGRIP1L (RPGRIP1 like)
- SCGB2A2 (secretoglobin family 2A member 2)
- SCPEP1 (serine carboxypeptidase 1)
- SIX1 (SIX homeobox 1)
- SLC29A2 (solute carrier family 29 member 2)
- SLC44A1 (solute carrier family 44 member 1)
- SLC8B1 (solute carrier family 8 member B1)
- SOWAHC (sosondowah ankyrin repeat domain family member C)
- STEAP1 (STEAP family member 1)
- SULT1B1 (sulfotransferase family 1B member 1)
- SULT2B1 (sulfotransferase family 2B member 1)
- TAB1 (TGF-beta activated kinase 1 (MAP3K7) binding protein 1)
- TAF15 (TATA-box binding protein associated factor 15)
- TAOK1 (TAO kinase 1)
- TCHH (trichohyalin)
- TET3 (tet methylcytosine dioxygenase 3)
- TFAP4 (transcription factor AP-4)
- TH (tyrosine hydroxylase)
- TMEM212 (transmembrane protein 212)
- TPCN1 (two pore segment channel 1)
- TRMT2A (tRNA methyltransferase 2A)
- TSGA10 (testis specific 10)
- TUBA3C (tubulin alpha 3c)
- TWF2 (twinfilin actin binding protein 2)
- UCN (urocortin)
- VASH1 (vasohibin 1)
- VPS50 (VPS50 subunit of EARP/GARPII complex)
- WDR25 (WD repeat domain 25)
- WDR62 (WD repeat domain 62)
- ZNF205 (zinc finger protein 205)
- ZNF74 (zinc finger protein 74)
- ZNF767P (zinc finger family member 767, pseudogene)
- ZSWIM1 (zinc finger SWIM-type containing 1)
